Gene set: BRD-K62289640_-666_HEPG2_6.0_h_10.0_um
Species: Homo sapiens
Database: Harmonizome dataset LINCS L1000 CMAP Signatures of Differentially Expressed Genes for Small Molecules
Set type: small molecule perturbation
Association: gene-small molecule associations by differential expression of gene following small molecule perturbation
Measurement: gene expression by L1000 assay

Increased expression (107):
- 1060P11.3
- ABHD3 (abhydrolase domain containing 3, phospholipase)
- AMFR (autocrine motility factor receptor)
- AMIGO2 (adhesion molecule with Ig like domain 2)
- ANKRD11 (ankyrin repeat domain 11)
- ANO1 (anoctamin 1)
- ARHGEF40 (Rho guanine nucleotide exchange factor 40)
- ARMCX2 (armadillo repeat containing X-linked 2)
- ARMCX3 (armadillo repeat containing X-linked 3)
- ARMCX6 (armadillo repeat containing X-linked 6)
- ASNS (asparagine synthetase (glutamine-hydrolyzing))
- ATF3 (activating transcription factor 3)
- BGN (biglycan)
- BHLHE41 (basic helix-loop-helix family member e41)
- BTG1 (BTG anti-proliferation factor 1)
- CARS1 (cysteinyl-tRNA synthetase 1)
- CASP2 (caspase 2)
- CBLB (Cbl proto-oncogene B)
- CCNG2 (cyclin G2)
- CDKN1A (cyclin dependent kinase inhibitor 1A)
- CDKN1C (cyclin dependent kinase inhibitor 1C)
- CDKN2AIP (CDKN2A interacting protein)
- CLU (clusterin)
- CRISPLD2 (cysteine rich secretory protein LCCL domain containing 2)
- CSF2RB (colony stimulating factor 2 receptor subunit beta)
- CYB5R2 (cytochrome b5 reductase 2)
- CYP27B1 (cytochrome P450 family 27 subfamily B member 1)
- DDIT3 (DNA damage inducible transcript 3)
- DDIT4 (DNA damage inducible transcript 4)
- DEPP1 (DEPP autophagy regulator 1)
- DNAJB9 (DnaJ heat shock protein family (Hsp40) member B9)
- DRAM1 (DNA damage regulated autophagy modulator 1)
- DUSP1 (dual specificity phosphatase 1)
- EIF1AY (eukaryotic translation initiation factor 1A Y-linked)
- EIF2AK3 (eukaryotic translation initiation factor 2 alpha kinase 3)
- FOXO3 (forkhead box O3)
- FTH1 (ferritin heavy chain 1)
- GADD45A (growth arrest and DNA damage inducible alpha)
- GEM (GTP binding protein overexpressed in skeletal muscle)
- GPRC5B (G protein-coupled receptor class C group 5 member B)
- HBP1 (HMG-box transcription factor 1)
- HERPUD1 (homocysteine inducible ER protein with ubiquitin like domain 1)
- HES1 (hes family bHLH transcription factor 1)
- HMGCR (3-hydroxy-3-methylglutaryl-CoA reductase)
- HMOX1 (heme oxygenase 1)
- HSPA13 (heat shock protein family A (Hsp70) member 13)
- IGFBP7 (insulin like growth factor binding protein 7)
- INSIG1 (insulin induced gene 1)
- JUN (Jun proto-oncogene, AP-1 transcription factor subunit)
- KDM5D (lysine demethylase 5D)
- KLHL24 (kelch like family member 24)
- KRT14 (keratin 14)
- LAMA3 (laminin subunit alpha 3)
- LTF (lactotransferrin)
- MAFF (MAF bZIP transcription factor F)
- MAGEB2 (MAGE family member B2)
- MAMLD1 (mastermind like domain containing 1)
- MAOB (monoamine oxidase B)
- MKRN1 (makorin ring finger protein 1)
- MT1E (metallothionein 1E)
- MT1F (metallothionein 1F)
- MT1G (metallothionein 1G)
- MT1H (metallothionein 1H)
- MT1M (metallothionein 1M)
- MT1X (metallothionein 1X)
- MT2A (metallothionein 2A)
- MYC (MYC proto-oncogene, bHLH transcription factor)
- MYO10 (myosin X)
- NFAT5 (nuclear factor of activated T cells 5)
- NFIL3 (nuclear factor, interleukin 3 regulated)
- NIBAN1 (niban apoptosis regulator 1)
- NUPR1 (nuclear protein 1, transcriptional regulator)
- PCK2 (phosphoenolpyruvate carboxykinase 2, mitochondrial)
- PPFIBP2 (PPFIB scaffold protein 2)
- RASSF2 (Ras association domain family member 2)
- RELB (RELB proto-oncogene, NF-kB subunit)
- S100A6 (S100 calcium binding protein A6)
- SCGB1D2 (secretoglobin family 1D member 2)
- SCGB2A1 (secretoglobin family 2A member 1)
- SCGB2A2 (secretoglobin family 2A member 2)
- SFRP4 (secreted frizzled related protein 4)
- SGK1 (serum/glucocorticoid regulated kinase 1)
- SIRT1 (sirtuin 1)
- SLC24A3 (solute carrier family 24 member 3)
- SLC2A6 (solute carrier family 2 member 6)
- SLC30A1 (solute carrier family 30 member 1)
- SLC3A2 (solute carrier family 3 member 2)
- SOX9 (SRY-box transcription factor 9)
- SPEN (spen family transcriptional repressor)
- SPON1 (spondin 1)
- SQSTM1 (sequestosome 1)
- SRRM2 (serine/arginine repetitive matrix 2)
- ST6GALNAC2 (ST6 N-acetylgalactosaminide alpha-2,6-sialyltransferase 2)
- TANK (TRAF family member associated NFKB activator)
- TBC1D9 (TBC1 domain family member 9)
- TBX3 (T-box transcription factor 3)
- TIPARP (TCDD inducible poly(ADP-ribose) polymerase)
- TMEM41B (transmembrane protein 41B)
- TNFAIP6 (TNF alpha induced protein 6)
- TRIB3 (tribbles pseudokinase 3)
- TSC22D1 (TSC22 domain family member 1)
- UVRAG (UV radiation resistance associated)
- VCAM1 (vascular cell adhesion molecule 1)
- VTCN1 (V-set domain containing T cell activation inhibitor 1)
- XBP1 (X-box binding protein 1)
- ZCCHC8 (zinc finger CCHC-type containing 8)
- ZFP36 (ZFP36 zinc finger CCCH-type)

Decreased expression (61):
AHNAK2 ALOX5AP ANGPT1 B3GNT1 BSG C6orf62 CAPZB CBFB CCND1 CD24 CLIC4 CLTC COX11 CTSC DDX3X ELAVL1 ENO1 FABP5 FHL1 FN1 GJA1 GPX3 HPGD HSPD1 ID1
IER3 IFRD2 LGALS3BP MAT2A NEBL NELL2 NME4 PCSK6 PGAM1 PGK1 PLK1 PON2 PXMP2 RNF128 S100A8 S100A9 SKAP2 SMARCD2 SPP1 SPTBN1 SRSF1 STEAP1 STS STUB1 TFDP1
TFPI2 TGFBI TGFBR2 TIMP3 TPM1 TPM4 TRIP13 TWF1 VAMP3 YWHAE YWHAZ
